Ergocalciferol-15 mg/kg in CMC-Rat-Kidney-5d
Rattus norvegicus, Enrichr library DrugMatrix

Set type: genes differentially expressed in rat or human cells and tissues after a compound
Resource: https://ntp.niehs.nih.gov/drugmatrix/

Up-regulated or higher (285):
Abcd3, Abi1, Acaa1b, Acaa2, Acox1, Acsl4, Acta2, Add3, Adh1c, Adipor2, Alad, Ankrd13c, Apoo, Araf, Arpin, Atg12, Atp1b1, Atp5mc2, Atp5mc3, Atp5pb, Atp5po, Bach1, Bkgd, Bri3, Brk1,
Bsg, C17h6orf62-ps1, C1h11orf58, C1qa, C1qb, C1qc, Ca2, Calb1, Calml4, Ccdc80, Cd63, Cd74, Cdc42, Cdc50a, Cdip1, Ces1c, Chchd3, Chd1l, Chmp5, Cib1, Clta, Clu, Cnn3, Col6a3, Comt,
Coprs, Cotl1, Cox19, Crat, Crem, Cstb, Ctss, Cxcl12, Cycs, Cyp4a8, Dab2ip, Dcn, Degs1, Dnajb9, Dnajc15, Dnpep, Dstn, Dusp7, Eci3, Eef1b2, Eef1g, Ehd1, Eif3h, Eif5, Emc3,
Enpep, Etf1, Etfb, Fcgrt, Fkbp5, Fth1, Fyttd1, Gabarap, Gadd45a, Gal, Galnt2, Gatm, Gbe1, Gc, Gdf15, Gdi2, Gfm1, Ggh, Ghdc, Gipc2, Gldc, Glmp, Glod5, Glul, Gnpnat1,
Gpx3, Gramd1b, Gsta2, Gsta3, Gstp1, Gstt3, Haao, Hbp1, Hdip1, Herpud1, HIST1H4B, Hmgn1, Hoga1, Hopx, Hprt1, Hrg, Htra1, Iah1, Ifngr1, Irf7, Isg20l1, Itgav, Ivns1abp, Khk, Klc4,
Pnp, Kmo, Kmt2b, Lamp1, Laptm4b, Ldhb, Lmbrd1, Lmcd1, LOC690109, Ltap1, Luc7l2, Lypla1, Mapk6, Mcrip2, Mdh1, Mgat4b, Mgll, Mgp, Mgst1, Minpp1, Mpst, Mrpl17, Mrpl18, Mrpl42, Mrps12,
Mrps25, Mtarc2, Nap1l1, Nat8f3, Ndel1, Ndfip1, Ndufa10l1, Ndufaf8, Ndufb5, Ndufb7, Ndufv2, Nedd8, Npc2, Npm1, Nr1d2, Nr1h4, Nsa2, Ntmt1, Ostf1, Palm2akap2, Papss1, Pck1, Pecr, Perp, Pex11a,
Pgam1, Pgcka1, Pgk1, Pitpnb, Plac8, Pld2, Plekhb2, Plpbp, Pon2, Popdc2, Ppcs, Ppfia4, Prdx1, Prodh2, Prps1, Psma2, Psma6, Ptcd3, Ptprj, Pts, Puf60, Pxmp4, Rab11a, Rab11fip5, Rab17,
Rab29, Rab5a, Raly, Rapgef5, Rbbp7, RGD1564906, Rheb, Rhoc, Rida, Rin2, Rnaset2, Rnf181, Rnls, Rpl10a, Rpl23, Rpl29, Rpl32, Rpl35a, Rps17, Rps19, Rps20, Rps3a, Rps6, Rps8, Rpsa,
Rraga, RT1-Da, Sar1b, Sat2, Sec11a, Sfrp2, Sgta, Slc17a5, Slc19a1, Slc22a1, Slc25a33, Slc25a45, Slc35b4, Slc39a8, Slc7a7, Slco1a8, Snrpel1, Snx2, Snx5, Spcs3, Sptbn1, Srsf5, St3gal6, Stmn1, Sult1c2a,
Dst, Swi5, Tacr1, Tbca, Tgm2, Tgoln2, Thnsl2, Timm8a1, Tm9sf2, Tmbim6, Tmed10, Tmed7, Tmem252, Tmem9b, Tnfrsf12a, Tns1, Trappc1, Tsc22d1, Tsc22d3, Tubb4b, Txn1, Uap1l1, Ube2b, Ube2j2, Ube2z,
Ugdh, Use1, Uso1, Usp2, Vdr, Vmp1, Vps25, Wfdc2, Zeb1, Zfx

Down-regulated or lower (315):
Aadat Abhd14b Acadm Acadvl Acly Acsl3 Acsm2 Acss2 Acy1 Acyp1 Adora3 Ahcy Akr1a1 Akr1b1 Alas2 Aldh3a2 Aldh6a1 Ammecr1l Anapc4 Ankrd10 Ankrd46 Anp32a Anpep Apcs Arid2
Atp5f1a Atp5f1c Atp5f1d Atp5mc1 Atp6ap2 Atp6v1a Bckdhb Bin3 Bmal1 Bpnt1 Btbd1 Btg2 C13h1orf115 C13h1orf116 C1qbp Ca3 Camk2n1 Cand1 Cavin3 Cbs Cbx6 Ccdc47 Ccn2 Ccni Cdo1
Cela1 Cggbp1 Churc1 Ciapin1 Cidea Cisd1 Clcnka Clp1 Cmbl Cnpy3 Coa5 Col4a1 Col4a5 Copa Cops6 Cryab Cs Csde1 Ctdsp1 Cth Ctsh Cxxc5 Cyp2e1 Dao Dcxr
Ddc Dgkg Dhrs11 Dhtkd1 Dio1 Dpp4 Dus1l Dusp3 Eef2 Eif4g2 Ephx2 Eps8 Eps8l2 Ermp1 Ethe1 Exosc5 Ezh1 Fabp4 Fam76a Fbln5 Fbp1 Fbxo9 Fn3k Folr1 Fos
Fst Fxyd2 G0s2 G3bp2 G6pc1 Galnt11 Gamt Gclc Gda Glb1 Glyatl2 Golga7 Gp2 Grhpr Guk1 Hacl1 Hao2 Higd2a Hipk1 Hk1 Hnmt Hsd11b2 Hspa5 Hspa8 Hspe1
Ibsp Id2 Id3 Igfbp5 Immt Inmt Ip6k1 Ivd Jun Kank1 Kansl2 Kat2b Kcna2 Kctd6 Kgd4 Kiaa1191 Kifc1 Klhdc8a Klk1b3 Krt7 Lage3 Lamp2 Lamtor1 Lamtor2 Ldha
LOC103690178 LOC682217 Lrp2 Lrpap1 Lrpprc Ltbp4 Lyplal1 Macrod1 Maf1 Mal2 Man2c1 Map2k1 Map4k3 Mapt Marchf6 Mat2b Mavs Mbd3 Mbtps1 Mccc1 Mdh2 Med25 Mif Mpc1 Mrfap1
Mrpl15 Mrps23 Mrps33 Mrps5 Msrb1 Myh9 Naa60 Ncln Ndrg1 Ndufa5 Ndufb10 Ndufb11 Ndufb8 Ndufs7 Nedd4 Nek7 Nid2 Ninj1 Nisch Nme1 Nme2 Nnt Nr0b2 Nr2f2 Nrep
Nudt4 Nudt7 Osgin1 P4hb Pabir1 Pacc1 Pah Pan3 Park7 Pcbp1 Pccb Pdcd7 Pfdn5 Plau Pnpla2 Ppp1r1a Ppp1r1b Ppp2ca Prph Prr14l Prss8 Psmd11 Psmd2 Psph Ptger3
PTHR1 Pttg1ip Pyroxd2 Rap1gap Rere Retsat Rfk Rhoa Rhot1 Rmnd5a Rnf10 Rnpep Rpl10 Rps10 Rps15 Rufy1 Sdhb Sdhd Selenop Sephs2 Septin4 Serf2 Serping1 Sert1 Shmt2
Slc22a2 Slc25a25 Slc25a30 Slc27a2 Slc35b3 Slc37a4 Slc38a2 Slc38a3 Slc45a3 Slc4a4 Slc6a8 Slc7a12 Smad5 Snn Snrpb Snw1 Sostdc1 Sparc Spns1 Spon1 Spp1 Spp2 Srrm2 Srsf11 Stx7
Suclg1 Sugp2 Sumo3 Sypl1 Sytl2 Tagln Tceal9 Tff3 Thada Thap4 Tle2 Tln1 Tmem14c Tmem204 Tmem50a Tmem50b Tmlhe Tnc Tpt1 Trappc2 Tsen34 Tsku Tspan3 Tst Txnip
Ucp1 Vdac2 Vdac3 Vegfa Washc3 Wbp2 Xylb Ypel3 Ywhah Zbtb7a Zfp219 Zfp36 Zfp36l1 Zfp36l2 Znrf1
